Organism: Mus musculus
Source: Enrichr library RNAseq Automatic GEO Signatures Mouse
Set type: genes differentially expressed between conditions of a GEO RNA-seq study

Up-regulated or higher (250):
6430548M08Rik Abcc4 Acsbg1 Adam8 Adcy1 Adgre5 Aff1 Agpat4 Alox5ap Angptl7 Ano1 Arhgap30 Arhgap45 B4galt5 Bach1 Bcl11b C1qtnf3 Calm5 Capn6 Ccl2 Ccl7 Ccl8 Ccl9 Ccn4 Ccnd1
Ccr5 Cd300c2 Cd53 Cd74 Cdkn1a Chdh Chit1 Ciita Clca2 Clec4e Clec4n Cmklr1 Coro1a Cotl1 Csf2rb Csf3r Csmd1 Cspg4 Ctss Cxcl16 Dab2 Dbp Dio2 Dkkl1 Dlg2
Dmkn Dock2 Ecm1 Efhd2 Hlf Ereg F2r Faah Fam53b Fcgbp Fcgr2b Fgd3 Fgr Fmnl1 Fndc9 Fos Fxyd5 Gadl1 Galnt7 Gcnt2 Gdpd2 Gm10273 GM10718 GM10719 GM10721
GM10800 Gm18588 Gm42674 Grhl3 Grk2 Grk3 H2-Aa H2-DMb1 H2-Eb1 H2-K1 H2-K2 H2-Q2 H2-T5 Havcr2 Hcar2 Hcls1 Hp Hspa1a Hspa1b Hsph1 Ifi202b Ifi204 Ifi44 Igf2 Ikzf1
Il10ra IL1F9 Il20rb Il6ra Inpp5d Irf7 Itga5 Itgb2 Itprid2 Jade2 Kctd12 Klf5 Kplce Krt77 Krtdap Lamb3 Laptm5 Lce1b Lce1l Lce1m Lcn2 Lcp2 Lgals1 Lgals3bp Lgmn
Lilra6 Lilrb4a Lilrb4b Lmna Lrg1 Lrrn1 Ly6e Lyn Mboat2 Mefv Mmp28 Ms4a4c Ms4a6c Ms4a6d Ms4a7 Msln Mst1r Mup11 Mup18 Mup2 Myadm Myh3 Myh8 Myl4 Mymk
Myo1f Myo1g Myof Myog Ncf1 Ncf4 Nckap1l Nfam1 Nfatc1 Nfatc2 Nfkbie Nr1d1 Nrros Nxpe5 Oas1a Oas1f Oas2 Oasl2 Osbpl5 Otud1 P2ry4 Parp14 Pdzk1ip1 Per3 Phlda3
Pik3cd Pik3r5 Pirb Pitpnm2 Pla2g7 Plcg2 Plek Pmaip1 Pou2f3 Prex1 Prune2 Ptgs1 Ptpn6 Ptprc R3hdml Ralgds Rasgrp1 Rnf169 Rnf213 Rnf227 Rora Rpl6l Rps2-ps13 S100a4 Sbno2
Sbsn Scn3a Sele Sell Selp Sla Serpina12 Serpinb3b Serpinb7 Serpine1 Sh3bgrl3 Sh3bp1 Shisa5 Siglec1 Sirpa Slc19a2 Slc22a4 Slc2a1 Slc35e4 Slfn2 Slfn4 Slitrk6 Sowahc St8sia2 Stab1
Stat2 Stk10 Susd2 Syk Teddm3 Tef Tgfbi Tjp3 Tlr2 Tmem43 Tmsb4x Tnfrsf1b Tnn Tnnt2 Tns4 Lcp1 Trim30a Ttc39b Tyrobp Vav1 Vim Wdfy4 Wfdc21 Wnt7b Zmat3

Down-regulated or lower (250):
1110002E22Rik 2310002L09Rik Abcc9 Acaca Acadvl Acat1 Acsl3 Acta1 Actn3 Adamts18 Adamts5 Adss1 Agl Ak1 Akr1c14 Aldoa Amot Ampd1 Amy1 Angptl1 Ank1 Ankrd33b Anxa3 Apobec2 Aqp4
Arhgap20 Asb11 Asb14 Asb16 Atp12a Atp1b1 Atp2a1 Atp5f1e Atp5mj Atp5mk Atp5pb AU018091 AW551984 Bola3 Btnl9 Ca14 Ca6 CAAA01093181.2 Cacna1s Camk2g Casq1 Ccser1 Cd209g Chchd10 Cilp
Cirbp Ckm Ckmt2 Clcn1 Clec3b Clic5 Cmya5 Col6a6 Coq10a Coq8a Cox5a Cox7a1 Cox7b Cox7c Coxfa4 Cpt1b Crhr2 Cxcl14 Cygb Ddit4l Dhrs7c Dpep1 Dpp4 Dpt Ednrb
Eef1a2 Egf Eno3 Enpep Epdr1 Eya1 Fabp4 Fap Fbp2 Fbxo40 Fh1 Fhl3 Fsd2 Gapdh Gm10052 Gm10053 Gm12669 Gm12693 Gm13394 Gm13453 Gm8116 Gmpr Got1 Gp5 Gpc3
Gpx3 Hadhb Hba-a1 Hba-a2 Hbb-bs Hhatl Hmcn2 Hoxb5 Idh3b Itgbl1 Itih5 Jph2 Kalrn Kbtbd12 Kcna7 Kcnj11 Kcnq5 Klhl31 Klhl33 Klhl38 Krtap4-13 Krtap6-3 Ky Lmod3 Lpl
Lrrc14b Lrrc38 Lrrc39 Lrrn4cl Lurap1l Lvrn Matn4 Mb Mdh1 Mlf1 Mme Pfn2 mt-Nd1 Mybpc2 Myh4 Mylk2 Myo5c Myom1 Myom2 Myot Myoz1 Ndrg2 Ndufa12-ps Ndufa9 Ndufb9
Ndufc1 Ndufs1 Ndufs3 Ndufs8 Ndufv2 Neb Neu2 Nid1 Nipsnap2 Nos1 Nova1 Ntrk2 Ntrk3 Obscn Ogn Opcml Pde4dip Pdgfra Pdhb Pdk4 Peg3 Pfkm Pgam2 Pgm2 Phactr1
Phka1 Phkg1 Phtf2 Pik3r3 Pink1 Pinlyp Pkia Pla1a Plaat1 Ppargc1a Ppp1r27 Ppp1r3a Prdx3 Prkaa2 Ptp4a3 Pvalb Pygm Retnla Rflnb Rps6ka2 Rragd Ryr1 S100a1 Scn4a Scn4b
Sdhb Sema6c Sfrp2 Sfrp4 Slc15a2 Slc16a7 Slc25a12 Slc25a4 Slc2a4 Slc4a1 Smtnl2 Smyd2 Speg Spink12 Spon2 Stac3 Stox1 Sucla2 Suclg1 Suco Synm Sypl2 Tcap Tek Thbs4
Tmeff2 Tmem233 Tmem38a Tmem64 Tnnc2 Tnni2 Tnnt3 Tpgs2 Tpm1 Tpm2 Trpm6 Trpv6 Ttn Txlnb Uqcr10 Uqcrb Uqcrc2 Uqcrfs1 Usp13 Vdac3 Vldlr Wipi1 Wnt2 Zfhx4 Zim1

Gene set: Bleomycin Scleroderma Models Ehp-101 GSE115503 2
Study: GSE115503
